LJP009 A375 24H-sirolimus-10
Homo sapiens, Enrichr library LINCS L1000 Chem Pert

Set type: genes differentially expressed after treatment with a drug or compound
Resource: https://clue.io/

Up-regulated or higher (50):
TMSB15A, C14orf132, BEX4, TCF4, FABP4, KRT19, CADPS2, PLA2G2A, EGR2, CD200, GALC, CDKN1B, AMIGO2, RPS4Y1, PHYH, COMP, PROM1, FGF13, HHEX, TCTA, H1-10, IGLL1, LYPD1, CYP1A1, NR4A2,
SOX11, COX7A1, CD24, UCHL1, EEF1A2, IDS, DEGS1, CHST15, RBKS, TPM1, HTATIP2, CYBA, TSPAN7, SQSTM1, CASK, VDAC1, CAP2, RNASE1, ASPH, STX1A, MEF2C, ACTC1, SLC75A1, TXNRD1, COL11A1

Down-regulated or lower (21):
S100A2, KRT13, TUBG1, ALDOC, CX3CR1, IGL, GLUL, ROBO1, NOTCH2, EIF4G1, MAL, DDIT4, PTGDS, PTN, H4C3, CDC42, AQP3, NR2F1, GJA1, CA12, RCBTB2
